Organism: Homo sapiens
Source: Enrichr library RummaGEO DrugPerturbations 2025
Set type: genes differentially expressed after treatment with a drug or compound
Resource: https://rummageo.com/

Up-regulated or higher (554):
ADGRV1, PLA2G2A, PNPLA7, RBBP4, GPRASP2, SPIRE2, GAGE2E, TP53INP1, TLE3, BEST1, AKAP5, SLC30A4, STX3, SLC22A23, TNFRSF10D, PI4KB, SLPI, OR8G5, MGRN1, FOXRED2, CYP2U1, CDYL2, HSPA8, SLC4A4, PIK3C2B,
DNAJA1, TESC, GGCT, SLC35E2B, EPHX2, CLN8, IFT27, PODXL, PABIR1, NADK, GSE1, KLK15, DGKQ, HTR2C, GAA, ADGRL1, PLEKHH1, SYNRG, NUP93, CRACD, NIPSNAP3A, SLC39A6, CACYBP, STUM, NETO1,
KIF1A, SUOX, UNKL, CRYM, SLC35E1, ACKR3, ACAD10, SLC25A16, ABHD3, FAM229A, HOGA1, ERGIC1, MIMS2, ECH1, CPT2, FA2H, GSTA2, TCTN1, MORF4L2, CLDN4, PCGF3, SARAF, SFPQ, NDUFB4, C2orf76,
CYB5D2, GLB1L2, ALDH6A1, GIMAP6, GCSH, TSPYL4, FBXO25, RAB26, AKR1B10, GLYATL2, TDG, TERF2IP, PPP2R2C, PAGE1, RDH11, OPLAH, ETFDH, PEBP4, CBX6, GTF3C1, SMG8, TTYH2, CHORDC1, PTPRS, CBX2,
NEIL2, ZNF746, TSHZ1, PGC, TMEM144, MYBPC1, GPR158, LDHD, CHPT1, ATP1B1, ST3GAL1, AHSA1, BCL9, SLC29A4, ATP13A1, MACROD1, FASTK, NXF1, CMBL, UGT2B15, SELENBP1, GABRB3, RETREG1, NUP210, ABHD4,
ZC3HAV1, CRAT, GMPPB, ZNF747, AMACR, CLDN15, TIGD6, PRPF38A, ACADSB, ETV1, H3C7, PEBP1, HID1, NEO1, TSPAN33, NSF, HGD, PLPP6, GTF2H2, CYB5A, AREG, SLC22A3, PDXDC1, SEC22C, PCDHGB1,
ZNF862, SRXN1, TIRAP, MCCC1, UBE2O, NECAB3, CREBL2, FAM110A, ACER2, RBM23, VWF, FOLH1, SLAIN1, PIR, KIAA0513, SEMA4A, KLHL25, MAP3K13, ATG4A, ADRA2A, ABI3, DYRK1B, KDM6B, ARHGAP44, ZNF75D,
NBEA, KCNG3, SPATA20, THEM6, PDHX, PCDHGB2, BCL6, THNSL2, TCP1, MTERF4, AKR7L, STS, SMIM14, SLC22A2, ALPK2, LRRC26, IL6R, MACIR, SERPINE3, TAF7, FOXRED1, SLC44A4, EPHA6, TOX4, PCDHB16,
MLLT6, TMEM184A, PARP1, RAB17, PRUNE1, CYFIP2, MXD4, ACADS, ARHGAP19, UQCRC2, CCNH, KANSL3, EID1, DIP2C, CAB39L, ATP11A, UGT2B10, TRIM49D2, STEAP1, SEPTIN3, TXNRD2, IQGAP2, ZBTB16, GABARAP, SLC25A42,
ST6GALNAC1, XAGE1A, CKB, ZDHHC4, GATD3, KLK2, GPT, TXNRD1, FLCN, SOAT1, ZNF613, CPE, BIN1, SLC46A1, KRTCAP3, ABHD2, CILK1, ACD, KMT2D, PPM1D, COL6A2, SOX8, TOM1L2, MTARC1, CYB561,
AADAT, FAM53C, NDRG2, RHPN2, STK39, FXR2, LRP3, ADCK2, DIO3, SLC39A9, CCDC163, DNASE2B, SORD, NECAP1, CERS4, GATA2, TMSB15B, B3GALT6, NKG7, PIK3R3, VIPR1, AIDA, TRIM68, CADPS2, DCAF6,
NAT8, ACSM3, ASAH1, C20orf96, HSD17B4, UGT2B28, SLC31A1, SCARB2, EPHB3, ABHD11, ANAPC2, ROGDI, SERINC5, MRPL49, RAB3A, GLYATL1, FAM43A, CARD14, SYNE4, EFNA5, ANK3, CDKN2C, RUSF1, DVL3, APPL2,
C1orf115, CRACR2B, TMEM63C, EPHA7, SLC12A7, SLCO4A1, CCDC127, COL26A1, ZCCHC2, GAGE13, PLA1A, CENPN, NAP1L1, PODXL2, SLC22A5, TGM3, ISX, SGSH, DHRS7, SDSL, LGI2, LINGO4, USP54, MRPL18, TBC1D10C,
RANBP10, KIAA1958, P4HTM, WDR6, LMNTD2, BNIP3, BSPRY, ZNF275, CCDC117, ZNF778, RTL6, RHOU, SIAE, EPB41, RFPL2, CLK3, FOXA1, TIGD1, ID2, H2AC11, DBT, PHF12, CBX8, CDH26, RAB24,
PYCR3, SLC45A3, IDH1, NUDT16, SCMH1, HLA-DMB, IVD, ELOVL2, MPC2, TREX1, ZNF3, ARHGEF9, FAAP20, SPC24, LETM1, PLPPR2, BRD8, TAFA4, ARFGEF3, CDK19, UCK1, ZKSCAN2, LPIN2, ARHGEF26, SEC11C,
ERBB3, D2HGDH, TM7SF2, ZBTB42, DNAJB4, CCNG1, UGDH, OMA1, KCNJ3, NEURL4, NPEPPS, DGCR8, HMG20B, DEGS1, PPP3CA, FAF2, H2BC21, PHAF1, PCSK6, PFKM, CNNM2, SLC25A33, NXPH4, NAAA, CCDC154,
UNC5A, FBXL22, GRK1, FAM162A, LYNX1, EPN3, HSP90AB1, ALOX15, DIDO1, ABCC4, DAGLA, RUNDC1, TBX3, CASTOR2, HPN, ABCA2, ULK1, GNAZ, TTC38, DEFB132, DKKL1, COQ8A, CDCA3, AMH, TARS3,
MAPT, PTPRJ, FNDC10, ATP7A, DNAJC12, NFIX, RFX6, PSKH1, CTNNA2, F5, THEM4, NXPE3, FBXL17, TRIM16, PLPP1, IQSEC1, INSR, SNAI1, HSPH1, LIMCH1, RNF24, TIMM17A, SLC2A12, CREB3L4, INPP5A,
COL6A1, BBS4, DBNDD1, SMPDL3B, ZNF467, HINT3, SEL1L3, PLPP5, ZNF232, PHF8, ARHGAP20, FAM177A1, GLYAT, B4GALT3, CLDN3, CUX1, CASZ1, ZNF32, LRRC20, ABCB6, TMEM106C, ABCA7, MAP1B, PWWP3A, WWP2,
CNDP2, TP53INP2, TUB, RTN3, CBFA2T2, MLPH, SAPCD2, MICU1, AMHR2, REPIN1, PPME1, SEZ6L2, UAP1L1, HOMER2, KAT2A, ARSG, RASSF3, SLC26A11, SMCO4, SELENOK, GDI1, MAPK8IP2, UPK3A, MECP2, ATPAF1,
ARRB1, RHOB, SNAP29, MYO6, UBE2Z, HSPA4, TMEFF2, MARCKSL1, BMPR1B, TBX10, ARSD, ATXN7L3B, PKNOX1, SH3GLB2, TRMU, SPG7, KCNJ11, ZNF429, CCDC78, TMEM254, ENDOD1, MYL5, GOLM1, MAOA, TMPRSS2,
MCF2L, FECH, FYRD1, INTS3, NACC2, MPDU1, ARL6IP1, PRKD1, CYREN, ST13, CHD3, HPR, FOXD4L1, MAGEA4, TBX15, KLHL12, SLC16A6, NKX3-1, HSPD1, MLEC, IQCE, GSR, HOXB13, CYP4F11, ETFB,
ACSL1, PPFIA3, MPP2, ABCD1

Down-regulated or lower (1429):
UCK2, SLCO3A1, ACSF2, PLEK2, TRAF3IP2, CAP1, PXDC1, BICD2, SERINC2, PDGFB, NCOA3, GPD2, DESI2, COL18A1, ZNF436, SCD5, KRT80, PLSCR3, DUSP11, ADRA1D, SGCE, CYTH3, DSG2, STAU1, SERPINA1,
ERLIN1, SIPA1L1, ACTN1, RIN1, ARL14, AHR, EXOC6B, LAMA1, WDFY2, DPEP2, SYNPO, MYO1D, ZNF503, NIPAL4, GLUL, MAP4K4, SDR42E1, INPP1, RRP1B, KRT78, PGBD5, CCDC68, DOCK4, PLPP6, KLK5,
KCNJ15, OAF, RELT, DLL1, E2F7, PHYHIPL, HLA-C, MPG, PBX2, CDKN2B, SNCG, JAG2, CASP1, RASSF10, ACVR1, PAFAH2, MAP10, RAPGEF3, PLEKHG2, JARID2, MCAM, EZR, PRDM1, EMC1, ESRP1,
NMD3, FOXC1, IGFBP4, GNAQ, MSANTD3, MISP, SNX9, KCTD1, HES2, DOCK6, PAX9, ZDHHC8, PRKD3, PAPSS1, CALCOCO1, INSIG2, BLCAP, MARVELD1, NOL10, ARPC2, NDE1, GRB7, FNDC3B, VPS36, RABGEF1,
PIAS3, KLK10, FZD6, KCNK6, RABGAP1L, THADA, CARD10, CCBE1, RCN1, ZC3H7B, EFEMP1, ARHGEF2, MAP3K7, ABI2, RNASE12, SEC14L3, RAB3GAP1, HCAR3, HOOK2, TNFRSF12A, EDA2R, SERPINB13, ELOF1, TRAK1, PYGB,
PLEKHA1, UBXN10, SPRY4, FER, PPIC, LYPLA2, PDCD1LG2, ANTXR1, RBMS2, HELZ2, FRMD8, SLC44A2, SIK3, AFAP1L1, DOK7, KLK6, SRC, ANTXR2, TSKU, TEAD3, RAB1A, TWIST2, LGALS3BP, IGF2BP3, MAST4,
TRIM38, APLP2, ARL4A, DAPP1, EML2, SLC6A14, CELSR2, UXS1, PLXNA2, EFNB1, SLC39A13, GRHL3, E2F4, RPS6KA4, HLA-A, MAPK13, LIPG, TNFSF10, PDE8A, GLG1, TRIM14, EGR1, AKNA, SLTM, PROSER1,
INPP5D, HGS, ITPR3, EHBP1, UBE2D3, TRIP6, TNFRSF14, HTRA1, SH3BP4, YAP1, INO80, FSCN1, HDAC7, PHF19, TAGLN3, OCIAD2, CCSER2, FOXQ1, AMPD3, MFSD2A, CAVIN1, CTPS1, TP63, MYO1E, EPAS1,
NID1, RGS3, TMOD3, IER5, CLASP2, PDLIM5, PALLD, RCC2, CLIC1, PXDN, TMA16, MOGS, STARD13, USP53, UTP6, RNF217, MELTF, IKBKE, ARPC3, IQGAP1, MOB3A, IRAK1BP1, MECOM, PTGS1, TMEM154,
DDB1, LAMA5, LGALS9C, MCL1, CLTCL1, TMEM40, NR3C1, PDXK, ERO1A, MAP3K20, ETS2, GJA1, GOLGA7B, LMBR1, DTX4, KRT8, TCF20, SYNE3, TMBIM1, PLCD3, HIF1A, PPP1R14C, SORBS3, SLC16A5, ITGA3,
FBXO32, ST6GAL1, COXFA4L3, WDR4, SEMA3F, SH3PXD2A, MAN2A1, PKP2, TEX15, SFSWAP, ARAP1, MYL12A, LTBP3, HOXD11, EXOC2, M6PR, INSYN2B, TFCP2, HDGFL3, ANXA1, KLHL2, PSTPIP2, PFN2, CTNNB1, C8orf88,
SOX15, LHX1, CSRP1, SCNN1A, PWP2, PLAU, ANKRD6, HOXD9, SH3D19, OSBPL10, ALDH7A1, GNAI3, SRPK1, FRMD4B, TBC1D1, SNX33, PRPF38B, BAK1, LASP1, FLNA, MTIF2, DLGAP4, PTPN9, CORO2B, SH3PXD2B,
RIN3, YBX3, IL17RE, SLC6A15, BCAR3, NOTCH1, CHST15, FBLIM1, SEH1L, TIPE1, WIPI1, VOPP1, AP4E1, RAVER2, GTF2H3, KCNN4, ARPC1B, KDELR2, LRCH1, BORA, ANKRD27, ACTR2, CEP55, CRIM1, FGFR2,
CYFIP1, B3GNT2, CCDC25, ACSL4, KITLG, NUAK2, SNX6, MAPKBP1, TAGLN2, TM7SF3, RNF144B, MTMR10, TMCC3, FMNL2, PELI1, CMIP, CMTR1, LRRK1, RFC4, ERMP1, DMD, TMEM92, HYCC1, STAT1, ECHDC1,
CCNJ, NOB1, PLD2, PNKD, MYCBP2, ERC2, DYRK3, KCNQ5, GIPC1, CCDC3, UNC13D, CCDC71L, ADAM8, FAT1, PTP4A2, AGFG1, ARHGEF1, MED10, TRAM1, TOR4A, POLD1, GSTO1, AK1, CAMSAP2, LMO7,
ERCC1, ANKLE2, PLXNA1, LTBP1, SRGAP1, PLXNB1, WWTR1, FAM169A, CARMIL1, CACUL1, OPN3, FYN, CD274, MMACHC, CHRNB1, RAB12, CERS6, DENND2C, CSK, HDAC9, TNS3, SLC31A2, MOB1A, IFNGR2, NLRP1,
VPS4B, DDX1, ACOT9, DSPP, THSD4, PID1, PTK7, HMGN4, SP140L, CDCA7, CYRIB, EXT1, RAB31, TRIM22, CA12, CDC16, NHSL1, TRMT6, TMSB15C, IER2, CPM, MAP4, ARHGEF18, INPP4B, KIF3C,
KLF3, ZC3H12C, PLS3, IGF2BP2, DRAM2, DDX39B, C3, EPS8, MTAP, CHST3, FHIP1A, EPHA1, ELOA, ARL15, KIAA0040, TAC4, PIK3C2G, PARD3, JADE2, CYBA, MGAM, MRTO4, TRIOBP, SLC25A24, SOCS6,
UGP2, TINAGL1, RAD51AP2, MST1R, TAB2, TRIM6-TRIM34, KDM1A, ATP1A4, CA2, DNMBP, CPA4, BCL3, RGS2, CACNA2D1, YWHAB, ITGB4, BCL2L1, SRFBP1, ZFP36L1, KRTAP2-3, CRTC3, CDA, PICALM, F2RL1, SAMD4A,
SH3BGRL3, ERAP1, FHL2, CERCAM, PALB2, SYMPK, AXIN1, DNAJC10, WNT5B, PHACTR4, COG5, DCAF15, AGRN, NIPAL1, PLTP, METTL8, TTLL11, MRC2, CCDC50, CLPTM1, NUDCD1, PRNP, SWAP70, MINK1, RALGPS2,
AVEN, ARAP2, LOXL2, DNAJA4, GLI3, COL8A2, TCN1, TBC1D8, LTA4H, SPATS2L, PML, TSPAN6, SNCA, PFKP, PTPRU, LIMA1, DSC3, CHST11, PORCN, AP3B1, PLAUR, CXCL1, ASL, CFAP251, FLOT2,
DKK1, PDLIM1, FAM107B, CRYBG2, TRIO, CAVIN3, NSG1, NRG1, ZNF185, SGMS2, TUSC3, ARHGAP40, KLF10, MARCKS, CLIP4, IL13RA1, LZTS1, PYGL, SOX7, IER5L, RAP1GDS1, ITGA1, STK10, DYNC1I2, FSTL1,
ANO6, ELL2, BDKRB2, DYNLT1, PHLDB1, LRP10, NAB2, PPP1R21, KDSR, PDE4DIP, EBNA1BP2, DHX34, GAPDH, PALM2AKAP2, PHTF1, RBM28, HPSE, DEF6, SMIM3, XRCC1, PLEKHA2, ENTPD3, PTPRK, TPM4, CSRP2,
RHBDD1, TMEM63A, RALB, NECAP2, LRAT, VLDLR, DSE, NFATC4, SLC20A1, DGKA, B3GNT5, AFDN, CLMP, CTNNAL1, KIF13B, IL10RB, LPAR1, PRICKLE1, MTMR2, STMN3, SLC25A43, CHAC1, APP, TIMP3, CRCT1,
ANKRD65, CRKL, TRIP10, ARF6, ESYT2, GBP1, ARHGAP29, CAPN2, KLF8, OSMR, PRR11, PRKAB2, JUP, TSPAN4, TMEM51, LACC1, TSPAN1, RFTN1, MRPS10, GALNT2, CDC42EP1, CYP27B1, METAP1, PITPNB, PDLIM4,
FKBP9, DUOXA1, TAMM41, WNT9A, ITGA5, COTL1, GLIS2, TXN2, STON2, TEAD1, SMARCD1, SDC4, SYT1, TM4SF1, STK26, FGFR3, SVIL, FAM110C, COL4A6, FCHO2, NCEH1, IL1RN, IRF1, STAT6, HTATIP2,
IDH3A, FLII, EHD1, ST14, ACER3, CTSB, QNG1, BCL9L, ACD, RTKN, IFFO2, GPR161, ATF6, PRICKLE2, EIF3C, INPP4A, OAS3, MFAP2, VDR, MYO1B, LRIG3, SSH1, STN1, ATP8B2, PARVA,
STAT4, RTN4, DTX3L, HOXD13, FLNB, SPSB1, PSMD14, FCHSD2, VASP, IL1RAP, PTPN12, GM2A, SPTBN1, HMG20A, GSN, YME1L1, AHNAK2, ITPRIP, NUP37, PLIN3, FTSJ1, NXN, IVNS1ABP, FERMT1, CALM1,
AP3S1, ETV6, PKMYT1, CAVIN2, MACF1, PCDH7, EPHB4, PTPRZ1, SERP2, TAX1BP3, NFKB1, TRIP4, SLC38A5, TMEM50A, QPCTL, SREBF1, HMGA1, TSC22D3, KCTD10, TMEM63B, MREG, DPY19L1, CBL, FAM167A, CMTM6,
MCC, PRELID2, UGT1A6, MPRIP, PNMA1, SERPINF1, EPHB2, PPRC1, CNN2, MAP3K6, REPS1, TCF12, SAE1, SAMD5, ARK2C, ATAD1, TPST2, PRAG1, GGACT, TES, ADGRA3, TBC1D2, CXorf38, KIRREL1, RRAS2,
SORT1, ASB1, BAIAP2L1, LPCAT4, DIS3, VAC14, BZW2, GPC1, LEPROT, HSF2BP, EIF6, SLFN5, ADCY8, STX4, HOXB7, PIGU, IL4R, VSTM2L, HOXB6, PAWR, P2RY2, ARHGEF28, PXYLP1, ETS1, VPS37B,
TICAM1, ELFN2, MGLL, CDCA7L, KRT71, GALNT14, PRDM5, CLDN1, FBN2, MARK4, SPATA22, TGFB1, ZNF22, HLA-DOB, PLEKHG5, SERPINB5, MOB3C, CLXN, PLCB3, HOOK3, JAK1, KCTD11, PLEKHF2, S100A8, KLF6,
CDR2, TIMP4, TTPAL, GPR176, NUMB, PITPNM1, ELF4, FGD1, CD59, MTX2, C3orf52, PLK3, UTP4, EMP1, SORL1, ANXA11, MALL, SPECC1, DDR1, USP48, PDE4D, HMCES, GPX2, RIN2, ZC3H12A,
AVPI1, MYL12B, RASAL2, TMSB4X, WWC2, SCEL, ITGB1, FXYD3, LAMC2, SMYD2, GSTO2, TPRG1, IRF6, TRNP1, HROB, TSPAN5, ZBTB47, SERPINB8, SULF2, IL13RA2, SRPX2, PTPN2, LDLRAP1, DPP9, ZNF655,
PAMR1, DNAAF9, ECE1, SLC16A2, PKN1, UBXN2A, TLN1, RFX2, LRFN4, VAV2, OSBPL7, FRMD4A, ABCC3, TIPARP, ADCY4, MMP10, ZFP36L2, CSNK2B, CLCA2, RAP2B, RAB38, RIPK2, TJAP1, KLHL5, XYLT2,
EPS8L2, ZBTB4, ADAMTSL1, CDV3, ADSS2, STK17B, LDHB, ADCY7, MOB3B, CORO1A, IFITM2, ADGRE5, NFIB, PDLIM7, SNX5, GNAI2, SMURF1, ZBTB38, EFHD2, SEPTIN7, PPARD, TNFRSF21, SNAI2, PABPC4, CENPH,
PARP8, EHD4, GPSM3, RARA, CXCL17, IFITM3, SPART, RPS6KA1, SPRED2, GSDMC, SH3TC1, TNFAIP3, PLCH2, SSH3, S100A3, GPX8, SLC12A4, SOX2, CLSTN1, PRKCH, EIF5AL1, TEAD4, MYO18A, FRAS1, WDR1,
EPHA2, FIGN, DOCK2, TNRC18, RASSF8, FURIN, C6orf132, PAQR4, S1PR1, LOC102724023, REXO2, DUSP7, NPAS2, FRMD6, MYOF, CCDC90B, MYC, KIAA0753, PERP, SV2A, SLC2A1, DAB2IP, CD47, NPNT, CNN3,
CLDND1, KLF13, TNIP1, FOS, ETNK2, RWDD4, ASAP2, PLIN2, SLC35F6, CD82, SLC20A2, PANX1, NAA15, RAB11FIP1, SH3GLB1, PINK1, DCTN1, RALA, TTC22, CXCL8, HSPA4L, KLC3, BFAR, DAXX, ARL4D,
MEAK7, PPP4R1, PI4K2A, LHFPL2, PDCD6IP, ACTR3, FOSL1, APBB2, FUCA2, FOXP1, RAPH1, QPCT, CTIF, TRIM44, PPFIBP1, NFE2L2, BCAM, ADIPOR2, SERPINE2, SDCBP2, CORO2A, BACE2, SLC38A1, GPRC5A, CARM1,
SDK2, SUSD6, ZFP69, ZNF311, CD58, PHLDB2, ZNF697, FOSL2, PRICKLE3, MED20, HTR7, SLC2A9, SPTAN1, DDIT4, CDK6, SHC1, DOCK9, EGFR, RUNX1, SH3KBP1, GLRB, SH3BP1, AFAP1, NRP1, ISYNA1,
NBAS, INF2, PLAGL1, LITAF, CEP120, MFSD6, IRS1, HNRNPAB, SDC1, STK17A, SPHK1, AKT3, PRSS23, SEPTIN9, CIC, SLC38A2, BTBD10, MRPL13, APOBEC3C, SAP30BP, VGLL1, SRI, PLAT, STING1, MIB1,
ATP13A3, ANXA3, JOSD1, DHTKD1, NOTCH2, IGF1R, TGFBR1, BMAL2, TTC7A, TFAP2A, F3, SQOR, ZBED2, SEMA4B, TRIM7, NIBAN2, CD24, LOC102724428, GPR153, CPA6, IGSF3, KLK9, PLEKHG3, LPAR6, RUNX2,
INAVA, ARHGEF17, UBE2L6, PTPN1, GNPAT, SNX7, PROCR, PAX8, RAPGEFL1, ARMCX2, NAGK, ABI1, BTRC, SLC43A3, LPAR2, MYO10, SIX1, NIBAN1, ZNF496, ITGB5, DUSP6, DHDDS, SEMA3C, PDIA6, PACS1,
FBLN1, MSN, DHRS3, RBFOX2, TAPBP, CAPZB, SALL3, TMEM184B, ZYX, EHD2, OSBPL3, TRIP12, CELSR1, GEMIN5, ARSJ, MMAB, PTGFRN, POLR1B, HOXB9, C1orf116, TGFA, MYO5B, MICA, LAMA4, PACSIN3,
CACHD1, PLPBP, AOX1, GJB5, PTPRE, CALM2, KRT18, HOMER3, CDK18, RGS19, TNFAIP1, LAPTM4B, COL4A2, GALNT3, TBC1D14, ARSA, DPYSL3, CDK7, MCFD2, EXT2, GCLC, GSTP1, CAPN12, SMTN, ANAPC15,
IFT46, KIAA1671, RHOD, CYP2S1, ZKSCAN7, ANXA5, SPRED1, AHNAK, PLK2, PISD, DSTN, PKM, YWHAZ, PLEKHM2, LIMS1, NME4, CLIC3, TCOF1, SCRN1, EFR3A, NAB1, CDH4, SANBR, BMP1, YWHAH,
SLC25A2, SLC22A15, METTL5, SLC75A1, PTBP3, GRAMD2A, NEDD9, ATF6B, TRIM29, LYPD3, GPBP1L1, BCL11A, SLC9A1, PVR, THAP12, HAS3, S100A10, POTEF, PPP1R13L, OPTN, TJP2, AKR1B1, KRT15, NOC3L, PLS1,
ARHGAP21, MCMBP, NTM, LRRC8A, VRK2, CSNK1E, CDYL, SMAD2, PPP1R14A, MICAL2, FGD6, TMEM43, RYK, ACAA2, ITGA6, SLC23A1, ARHGEF7, URB1, PDPN, KLF7, SMARCC1, RAI14, GPR87, TFDP1, IGFBP7,
SERPINH1, PM20D2, CEP15, SP100, BTBD7, S100A9, PDGFA, ARHGAP25, RTTN, RAP2C, CDK17, ADH5, BCAR1, DKK3, TGOLN2, SERTAD2, EXTL3, EPB41L2, PLEKHG1, DKK2, HEG1, LAMB1, FBXO11, CAB39, LIMK2,
RTP4, RNF128, SOD2, ZNF732, UBTD2, TWF2, FMNL3, ETV5, TLE4, WLS, EFEMP2, RTN4R, ARHGAP1, ECM2, CCND2, FOXC2, DOCK5, CORO1C, SOWAHC, KANK1, OAT, NUCB1, RHCG, RIOX1, FCHO1,
ROBO1, ING3, PFKFB3, ATXN2L, CTSC, SLC37A2, AGPS, MKNK1, TSR1, ALCAM, TUBB6, MTRR, AXL, GJA5, ACOD1, ERC1, COL22A1, FLRT2, LUZP1, STK11IP, PDGFC, SH3RF2, ATOSB, BZW1, ETV4,
GSTM4, FYB1, SYNJ2, SRGAP2, CTTNBP2NL, DPH3, KCNH8, PKP1, SMAD3, RHOBTB2, STPG1, SGK1, CHD4, ARMCX1, COL17A1, KIF23, TENT5A, KRT7, NAGS, CAPN1, KAZN, SEPTIN10, TSPAN14, MED15, PLP2,
KIFC3, MXRA7, CDC50B, ALDH1A3, IRF2, CDCP1, NCKAP5L, NCKAP1, PPP3CA, MMS19, SLC16A1, TRIM25, CCNYL1, KLF12, IRX2, SNAPC1, APOL6, GJB4, ANXA4, PTPN14, BIN3, XDH, ATP10D, ZNF629, PSMD5,
STK24, STK4, GSDME, CRYBG1, ZNF219, S100A11, CGAS, EVPLL, AMOTL1, XPO5, NPC2, EIF2AK4, MICALL1, ETHE1, SEC14L2, PPP1R3C, RCAN3, NECTIN1, SLC14A1, SLC16A3, FUT3, HLA-E, MMP2, BMAL1, HSPG2,
SACK1A, ARHGAP22, BHLHE40, SSPN, TANC2, FANCE, RBBP7, CSNK2A2, UBE2Q2, SACK1G, KIF13A, UBA2, ABLIM1, ACOT7, PGM1, PCOLCE2, MVP, PWP1, WASL, NNT, PRDM8, TREM2, MPZL2, NPTN, GLTP,
LMNB2, DENND10, GANC, C1D, ENC1, GAS6, FARP1, MYH9, LRP12, CKMT1A, PNMA8A, STK32B, RHBDF2, ERAP2, USP12, TGFB2, CDH13, TMEM139, STX6, ATP2B4, APOL1, FKBP5, AMIGO2, PTK2, FSTL3,
PRKCQ, KRT34, JAG1, LRRC8C

Set: GSE48812 8 V 6 SULFORAPHANE HUMAN
Study: GSE48812
